# amoxicillin DB01060 rat GSE2354 sample 2677

Organism: Rattus norvegicus
Source: Enrichr library Drug Perturbations from GEO
Set type: genes differentially expressed after treatment with a drug or compound
Resource: http://www.ncbi.nlm.nih.gov/geo/

Up-regulated or higher (261):
Sft2d2, Atp6v0c, Gdi2, Gpi, Slc25a5, Atp5mc2, Rpl23a, Eef2, Rps17, Tuba1c, Hnrnpa3, Fau, Capza1, Gnas, Eif1, Rpl31, Rps12, Ces1e, Gchfr, Lypla1, C1qbp, Reg3b, Dgkq, Rab7a, Lpcat3,
Sgk1, Alpi, Tubb4b, Dram2, Canx, P4hb, Lgals2, Ddx3x, Lats1, Ogdh, Rybp, Cox7b, Rpl27a, Slc35f5, Rps10, Dera, Ctss, Vapa, Acadm, Esd, Sccpdh, Gk, Uqcrc2, Capns1, Rps26,
Fos, Atp5f1a, Rack1, Ptms, Calml4, Mrfap1, Dhcr24, Hmgn2, Gucy2c, Hsd17b6, Ptdss1, Ywhae, Egr1, Vdac2, Pdia3, Hnrnpab, Etnk1, Rpl4, Rpl18, Ddx39b, mt-Nd3, Krt18, Slc25a3, Itga1, Sltm,
Hpgd, Cox4i1, Ap3m1, Mylk, Fbxo34, RT1-A3, Nptn, Ext1, Arln, Rpl8, S100a10, Sult6b2, Aqp3, Rpl10, Lgals3, Hsp90ab1, Rps11, Abhd14b, Fabp6, Hmgn1, Abhd17a, Cyp17a1, Eef1a1l2, Plb1, Aldob,
Txnip, Pfn1, Ran, Psap, Errfi1, Mcpt8l2, Atp5f1b, Rps23, Ciao2a, Cluh, Acy1, Zwint, Cpe, Cmpk1, Srsf11, Eif3e, Spcs3, Rps21, Rpl37, Aph1a, Ddx5, Selenop, Gng5, Atp5f1d, Cstb,
Ggh, Rpn1, RT1-CE12, Psma2, Oat, Becn1, LOC100360507, Ctsl, Btg1, Fcgbp, LOC100910776, Tcp1, Slc9a3, Uqcr10, Samm50, Ifrd1, Rps6, Eif4g2, Csde1, Creg1, Rpl3, Hmgb1, Ifi30, Srsf5, Cd164,
Dld, Pcbp2, Ppp1cb, Cyp3a18, Pla2g15, Mdh1, Pklr, Vim, Txndc17, Morf4l2, Ube2q1, Clca1, Slc5a1, Hmgb2, Idh3b, Anxa4, Atp1a1, Srp68, mt-Co2, Dmbt1, Luc7l3, Hnrnph1, Guca2b, LOC100913007, Ube2f,
Cdc42, Naaladl1, Sec13, Ano6, Casp1, Rpl29, Ckmt1, Pabpc1, Mcpt1, Rpl28, Eef1b2, Mamdc4, Ctsa, Atp5pb, Anxa2, Rplp1, Plscr1, Fdps, Zbtb8os, mt-Cytb, Eif2s3, Myo15b, Rpl11, Rnf44, Serpinb1a,
Ahcyl2, Atp5f1c, Rpl6, Arf1, Ube2c, Arhgap18, Hnrnpl, Ppia, Odc1, Actb, Ccl11, Polr2m, Ube2e3, Si, Tmem134, Dync1li2, LOC100362049, Lipa, Mgst1, Rbp2, Gapdh, Dpt, Taldo1, Fabp2, Alas1,
Smim24, Gpx2, Aldh9a1, Rad23b, Ctsh, Ptp4a1, Slc34a2, Sub1, Actn4, Glrx, Glb1, Ugdh, Hspa8, Fabp5, Reg3g, Zg16, Glmp, Uqcr11, Papss1, Minpp1, Calr, Ndufb2, Lsm3, Rpl18a, Cox6c,
Mgst3, Rab2a, Cd81, Cfl1, Map2k2, Cdhr5, Lrrc59, Slpi, Lgals4, Otc, Tmbim6

Down-regulated or lower (339):
Abhd4, Acaa2, Acadl, Acat1, Ace, Acsl5, Actg1, Adipor1, Afp, Ahnak, Akr1b15, Akr1c14, Aldh3a2, Aldoa, Ang, Anks4b, Anp32b, Anxa11, Anxa5, Aoc1, Apeh, Apoa1, Apob, Apoc3, Arpc3,
Asah2, Ass1, Atp1b1, Atp5f1e, Atp5mc1, Atp5mf, Atp5mk, Atp5pd, Atp5po, Atp6v0e1, Atp6v1d, Bcl2l15, Bnip3, Bsg, Grcc10, Ca3, Calm2, Capn3, Capzb, Ccdc80, Ccndbp1, Ccng2, Cct4, Cd151, Cd36,
Cd63, Cd74, Cdkn1c, Cds1, Cdx2, Chkb, Cib1, Cisd3, Cldn3, Clic1, Cmbl, Cnot1, Col1a2, Col3a1, Copz1, Coro1b, Cox5b, Cox6a1, Cox7a2, Cox8a, Csnk2b, Csrp1, Ctnna1, Ctsb, Ctsd,
Cyp1a1, Cyp3a9, Cyp4f1, Dad1, Dao, Dcn, Ddt, Ddx17, Defa24, Defal1, Dnpep, Dpep1, Dstn, Dync1i2, Dynlrb1, Edf1, Eef1a1, Eef1d, Eef1g, Eif3f, Eif3g, Eif3m, Eif6, Elob, Eno1,
Enpp3, Ephx2, Eps8l2, Etfb, F11r, Fabp1, Fam234a, Fat1, Fbn1, Fbp1, Fcf1, Fermt2, Fhl1, Flna, Fn1, Fnta, Folr1, Ftl1, Fuca1, Gabarapl2, Gak, Gda, Gfus, Ggt1, Ginm1,
Gpx1, Gpx3, Grn, Gsta4, Gsta5, Gstp1, Guca2a, H19, H2az1, HIST1H2BH, HIST1H4B, Hexb, Higd2a, Hnrnpc, Hsd17b11, Hspa5, Hspe1, Idh3g, Ifi27, Ifi27l2a, Ifit1, Ifitm1, Ifitm2, Ifngr1, Itm2b,
Krt20, Krt8, Lad1, Larp1, Lbh, Ldha, Lgals1, Lgmn, LOC257642, Dpp3l1, Ndufs6, Rpl37a-ps12, Rps2-ps42, Haus2, Lrp10, Lsm14a, Lypd8, Mbd2, Mep1a, Mfap4, Mgp, Mgst2, Mlx, Mme, Mob1a,
Ms4a8, mt-Nd2, Mt1a, Mt2, Muc2, Muc17, Myl6, Ncln, Ncoa4, Ndufa1, Ndufab1, Ndufb11, Ndufb9, Ndufs7, Neu1, Nherf1, Nucb1, Ooep, Osgin1, Ostf1, Oxa1l, Pa2g4, Pcdhga1, Pck1, Pdhb,
Pebp1, Pfkp, Phpt1, Pkn2, Pla2g2a, Plac8, Plekhf2, Plxnb2, Pmp22, Pomp, Ppp1cc, Ppp2r1a, Prdx1, Prdx4, Prr13, Psma6, Psmb1, Psmb2, Psmb7, Psmc4, Ptprh, Ptprr, Rab14, Rac2, Ratnp-3b,
Rbbp7, Renbp, Dglucy, Rhoc, Rhot1, Rnasek, Rnf13, Rnpep, Rpl12, Rpl19, Rpl22, Rpl23, Rpl26, Rpl27, Rpl32, Rpl35, Rpl36a, Rpl38, Rpl41, Rpl5, Rpl7a, Rps15a, Rps16, Rps19, Rps20,
Rps25, Rps27, Rps28, Rps29, Rps3, Rps3a, Rps4x, Rps8, Rps9, Rpsa, Rreb1, Rrp1, RT1-Bb, RT1-Da, RT1-DMb, S100a11, S100a6, Sbds, Scpep1, Scyl2, Sdc4, Sdf2l1, Sdhb, Sec61g, Sectm1b,
Sem1, Serinc3, Sf3b6, Sh3bp5, Sirt7, Skil, Slc15a1, Slc27a4, Slc38a10, Slc39a4, Slc3a1, Slc3a2, Slc6a6, Slc7a9, Snx15, Snx3, Snx5, Sord, Sparcl1, Spint2, Sptan1, Sqor, Stap2, Stard10, Stmn1,
Stt3b, Sypl1, Tapbp, Tcn2, Tff3, Tgfb1i1, Tgfbi, Tm7sf3, Tmem140, Tmem160, Tmem256, Tmem41a, Tmem86a, Tmsb10, Tmsb4x, Tnfrsf1a, Tomm6, Tpt1, Trappc1, Tsen34, Tspan6, Ttc3, Txn2, U2af2, Uba52,
Ubb, Ubc, Ubd, Uimc1, Uqcrq, Vamp8, Vkorc1, Vps35, Xbp1, Xpnpep1, Yme1l1, Ythdf2, Zdhhc9, Zfp330

Study: GSE2354
